Organism: Homo sapiens
Source: Enrichr library RNAseq Automatic GEO Signatures Human
Set type: genes differentially expressed between conditions of a GEO RNA-seq study

Up-regulated or higher (250):
AC011043.1, AC243687.1, ADAM22, ADGRG6, AGBL3, AGR2, AHR, AK4, AK4P1, AKAP12, AL358113.1, AL589743.1, ALDH5A1, AMOTL1, ANGPT4, ANLN, ANP32E, AOAH, AP000344.4, AP000580.1, APLN, ARHGEF40, ARSJ, ASIC1, ATAD2,
ATP10A, ATP6V0A4, AXDND1, AZGP1, BARD1, BCAS1, BCCIP, BDKRB2, BLTP3B, BUB1, BZW1P2, C1GALT1, C1orf21, C8orf88, C9orf152, CAPN8, CCDC120, CCDC183, CCDC27, CCN3, CCNA2, CCNE2, CCNG1, CCZ1B, CDC42BPG,
CDK1, CEACAM5, CEACAM6, CECR2, CENPI, CENPU, CEP78, CERS6, CFAP92, CHAC2, CHDH, CHKB-CPT1B, CIP2A, CLEC19A, CLRN3, CLSPN, COBL, COL17A1, COQ10B, CPNE7, CREB5, CRIP3, CSE1L, CSPG5, CTNNAL1,
CYCS, DBF4, DCHS2, DDC, DEGS2, DHX29, DLEU1, DLGAP5, DNA2, DPY19L1, DSCC1, DSP, ECT2, ELMO1, ENPP2, ENPP4, ENTPD5, EPDR1, EPHB4, ESPN, ESRP2, EXO1, F11R, F5, FAM111B,
FAM135B, FANCD2, FANCI, FAR2, FASTKD1, FGB, FGFBP1, FMN2, FTCD, GAGE2A, GAL3ST2, GDA, GFM2, GGCT, GOLGA8J, GYPC, HAUS1, HHLA2, HLTF, HMGCS2, HOOK1, HYAL1, IDI1, IFT25, IGSF9,
IQGAP2, ITPR1, KIAA1586, KIF11, KIF15, KLHL4, KLRC2, LAMB1, LGALS2, LGI3, LGR4, LRP12, LRRCC1, LUM, MAD2L1, MAGEC2, MCM10, MEST, MFNG, MIP, MRPL19, MSMO1, MUC5B, MYBL1, MYO1A,
MYO1D, NCAPG, NDC80, NDRG2, NDRG4, NKX2-5, NPNT, NT5C3A, NYNRIN, OSBPL3, OSR2, OXER1, P3H3, PAICS, PALS2, PARP2, PAX5, PBK, PCDH1, PDGFA, PEG10, PHF14, PHTF2, PKIB, PLK4,
PLS1, PLXNC1, POU2F3, PPP4R4, PRKCG, PRR15L, RAB17, RAB30, RAC1P9, RAD51AP1, RAP2A, RAPGEF4, RAPGEF5, RFC3, RGS17, RIDA, RP11-111K18.1, RP11-162P23.2, RP11-507K12.1, RSRC1, RTEL1, SDR16C5, SGK3, SH3RF2, SHISAL1,
SLC18B1, SLC1A7, SLC28A2, SLC3A1, SLC4A4, SLC5A11, SLC6A20, SLC9B1, SLFN13, SMC2, SMIM11, SORL1, SOWAHD, SP3P, SPATC1L, SPDEF, SPDL1, SPTSSB, SQLE, SSTR5, SUN1, TBC1D31, TERT, TIPIN, TLR4,
TM4SF18, TMEM63C, TMEM98, TNFRSF11B, TOX3, TRDMT1, TRIM6, TSPAN12, TSPAN13, TTBK1, UCK2, UGT1A1, UPB1, UPK1B, URAHP, VAMP1, VCY, VCY1B, VDR, VIL1, WNT10B, WSCD1, ZNF367, ZNF608, ZNRF2

Down-regulated or lower (250):
SPANXA1, PDK1, TPST2, PKD2L1, DENND2B, C4BPA, KANK3, ITGB7, FOXD1, PODXL, CYP27A1, HCN4, PPP1R15A, PLA2G4C, ZBTB47, BDNF, RARRES2, ANKRD1, TMEM278, RASSF9, KLF2, ABLIM3, GJA5, RASD1, FLNC,
MPZ, ADIRF, LRRC24, KCNK3, C2, KLF6, CEBPB, LCN2, C14orf132, OAS2, MMP2, TRIM25, CA13, GATA3, MYL9, PLK2, ARC, LAMB2, TBX1, S100P, ADH1C, SAMD11, MRC2, SLC7A8, ABTB3,
TUBB2B, DUSP10, SOD3, SPANXA2, DIRAS1, LARP6, CDKN2A, INPP1, SLC68A1, LCP1, KLF10, GIP, HAPLN3, TRABD2B, TRIB3, STRA6, FNDC4, SLC6A9, PTGS2, BCAM, ITPKA, ICAM1, BIRC7, LIPE, KRT36,
COL4A5, FERMT3, P2RX7, DEFB1, ZNF274, H1-2, SNX15, RRAS, MISFA, GAPDHP14, FHAD1, C1R, RP11-927P21.7, ATF5, ACKR3, TMPRSS3, SOX18, GJD3, NKX2-2, FLRT2, HSD17B10, H2AC6, H2AC19, RARRES1, VAT1,
BATF, SRGN, ZNF695, SMIM11B, IER5L, VTN, C1S, ST6GAL1, PIP5KL1, EGR1, WARS1, CLDN7, RGCC, DOC2A, NRARP, TM4SF20, GLRB, FAM209B, STAC, DUSP2, HOMER3, COXFA4L2, KLHL6, DHRS2, ISLR,
OBSCN, PYGB, ANGPTL2, PCDHB2, RP11-73M18.2, TIMP3, MMP1, ACMSD, ZNF524, SPARCL1, SLC51B, SULT1A3, DUS3L, RP5-1022E24.6, PCDHB14, ARNT2, TNFRSF6B, AL034550.1, RP11-745A24.1, PRPH, TLE2, NECAB2, IER2, DIPK2B, CMTM3,
RBCK1, VCAM1, PLEKHO1, IGFBP3, APBB1IP, SPECC1L-ADORA2A, FOS, SERPINH1, ADAM23, HHIPL2, CRYAB, CRIP1, TNFRSF14, IFI27L2, NUPR1, CCR1, NFATC1, MDGA1, ZNF304, PTGER3, ANO10, GDF15, COMT, COL3A1, PTGDS,
AC073065.3, NAV2, MBOAT1, HSD17B14, RHOB, SLFN5, GNG11, TM4SF19-DYNLT2B, SPARC, LAMP5, IGFBP1, RIMS3, DYRK1B, HOXA13, UGT1A8, GGACT, CST1, SBK2, ZNF70, DPYSL3, ADAM19, TBC1D2, SARS1, SEPTIN5, UNC5B,
HCN2, ITGA2, GPNMB, ADAM12, QPRT, UST, APOE, GHR, ABCA4, TIMP2, CCDC74A, TSPAN10, TSNARE1, GATA2, RTN2, PARP6, HMCN1, SERPINB8, OBSCN-AS1, JUNB, ZRSR2P1, EGR2, TFPI2, RIMBP3C, CXCL2,
EPHB2, AAMDC, STYK1, SPANXD, L3MBTL4, LHX8, PRTG, CAPN5, S1PR1, AC069368.3, NELL1, ZRSR2, HERC3, ALOXE3, RFPL4B, CXCL5, PALM2AKAP2, NHLRC1, PHGDH, JDP2, VCAN, SOST, PCDHB15, SLC8A1, MASP2

Gene list: Profile Mhcc-97H-Sh-Nc Mhcc-97H-Sh-Uck2 Liver GSE123039 1
Study: GSE123039
